# prilocaine-3727

Organism: Homo sapiens
Source: Harmonizome dataset CMAP Signatures of Differentially Expressed Genes for Small Molecules
Set type: small molecule perturbation
Association: gene-small molecule associations by differential expression of gene following small molecule perturbation
Measurement: gene expression by microarray

Increased expression (97):
APP TXN GPATCH4 RHEB TM6SF1 MST1 ZNF280B APLP2 ADD2 GPD2 PTCRA UTP18 STK16 RAD23B KRT7 HAB1 YWHAH-AS1 NOTCH4 ADGRA2 SMARCA1 GTPBP1 PGK1 CCIN EEF1E1 RPAIN
CD58 NCKAP1 FBXO21 RPLP2 ECM2 TAF15 ZMYND8 BMP1 DHRS7 AP2B1 SRR PDE2A RNF146 RUNX1 PDCD2 ATP11A MST1L HSP90B1 NUCKS1 GUK1 RPL35A PMCH KCNAB1 TMED9 ATP6V0E1
EGR1 UBE2I P2RY6 GPM6B RPL37A NPM3 COPZ2 STAT4 OAZ3 PRRC2C EEF1D HUWE1 PLXND1 LIMK2 RAB2A CRAT FGFR2 MIER2 RPL38 AURKA EIF5B VDAC3 NOP14-AS1 BMP8B RGS4
YY1 EZR CADM4 RABGAP1L OSGIN2 ISG20L2 TWF1 TRAM1 KIAA0040 CFAP70 GRSF1 NOS1AP ING2 TET3 PLXNC1 CLCN4 PMS2P3 ANKRD12 RPL14 SERHL2 PEX26 TMCO6

Decreased expression (97):
MAPK12, EGF, ZNF516, ZNF134, DOK5, LRP3, CDH19, COX6A2, CLCA1, OLFML2A, LMTK1, LY6G5C, SLC3A1, DYM, DSPP, GLB1L, ADAMTS5, HLA-DMA, IFT22, ADGRB2, HIVEP3, H2AJ, SREBF1, CES3, TESPA1,
KLHL29, KCNMB4, NOCT, H2BC14, VGLL3, FLVCR2, TRMT44, CLSTN3, SLN, ARMCX4, TEX15, CORT, CYP27A1, CEP41, RUSC2, NFIX, DNAJC28, TUBB2B, LRRC15, AHSG, CD82, ACADSB, MBNL3, KLRG1, MACF1,
GTF2A1, ZCWPW1, CYBRD1, DMTN, TRPV6, WNT7A, LIPG, CHST8, CNPY4, FAM120C, GNG7, TIGD6, IQSEC2, AK5, SULT2B1, ZNF76, ZNF702P, MELTF, NPHP1, MC1R, ARHGEF26, PLPPR1, MLC1, VEZT, MXD3,
B4GALNT1, ADTRP, CIAO3, ERF, GNG4, PRSS16, AIPL1, ATP8B1, CYP2W1, PTGS2, H3C2, TEP1, PRR4, SLC17A5, CYB5R2, HOXA7, HPN, TAOK1, VLDLR, TSNAXIP1, CCDC71, TBC1D2
